# LJP005 HS578T 3H-roscovitine-10

Organism: Homo sapiens
Source: Enrichr library LINCS L1000 Chem Pert
Set type: genes differentially expressed after treatment with a drug or compound
Resource: https://clue.io/

Up-regulated or higher (61):
- A2M (alpha-2-macroglobulin)
- ABAT (4-aminobutyrate aminotransferase)
- ADAMDEC1 (ADAM like decysin 1)
- ADH1C (alcohol dehydrogenase 1C (class I), gamma polypeptide)
- AOC1 (amine oxidase copper containing 1)
- APOB (apolipoprotein B)
- ARPP19 (cAMP regulated phosphoprotein 19)
- C1orf115 (chromosome 1 open reading frame 115)
- CD47 (CD47 molecule)
- CDC42BPA (CDC42 binding protein kinase alpha)
- CFI (complement factor I)
- CLIC5 (CLIC family member 5)
- CP (ceruloplasmin)
- CPE (carboxypeptidase E)
- CPVL (carboxypeptidase vitellogenic like)
- CXCL14 (C-X-C motif chemokine ligand 14)
- EIF5A (eukaryotic translation initiation factor 5A)
- FABP1 (fatty acid binding protein 1)
- FHL1 (four and a half LIM domains 1)
- FKBP1B (FKBP prolyl isomerase 1B)
- FOLR1 (folate receptor alpha)
- GPM6A (glycoprotein M6A)
- HBEGF (heparin binding EGF like growth factor)
- HSP90B1 (heat shock protein 90 beta family member 1)
- IFI6 (interferon alpha inducible protein 6)
- IGFBP2 (insulin like growth factor binding protein 2)
- LAPTM4B (lysosomal protein transmembrane 4 beta)
- LYZ (lysozyme)
- MANSC1 (MANSC domain containing 1)
- MAOA (monoamine oxidase A)
- MT1E (metallothionein 1E)
- MT1F (metallothionein 1F)
- MT1G (metallothionein 1G)
- MT1M (metallothionein 1M)
- NMU (neuromedin U)
- NPTX2 (neuronal pentraxin 2)
- PALLD (palladin, cytoskeletal associated protein)
- PDLIM3 (PDZ and LIM domain 3)
- PLS1 (plastin 1)
- PRAME (PRAME nuclear receptor transcriptional regulator)
- PRKAR2B (protein kinase cAMP-dependent type II regulatory subunit beta)
- PRR7 (proline rich 7, synaptic)
- PRSS2 (serine protease 2)
- QPCT (glutaminyl-peptide cyclotransferase)
- RBP1 (retinol binding protein 1)
- RNASE1 (ribonuclease A family member 1, pancreatic)
- RNF128 (ring finger protein 128)
- SEL1L3 (SEL1L family member 3)
- SERPINF1 (serpin family F member 1)
- SLC39A14 (solute carrier family 39 member 14)
- SULT1C2 (sulfotransferase family 1C member 2)
- SYT1 (synaptotagmin 1)
- TCIM (transcriptional and immune response regulator)
- TFPI2 (tissue factor pathway inhibitor 2)
- TMEM45A (transmembrane protein 45A)
- TNNT1 (troponin T1, slow skeletal type)
- TPD52 (tumor protein D52)
- TSPAN12 (tetraspanin 12)
- TSPAN7 (tetraspanin 7)
- UGT2A3 (UDP glucuronosyltransferase family 2 member A3)
- WT1 (WT1 transcription factor)

Down-regulated or lower (51):
ADRB2, AQP3, AURKA, BASP1, BTG1, CBR3, CCNE2, CCNF, CHD7, CITED2, CX3CR1, CXCL12, DNAJB1, EIF5, FAS, HMGCS1, HMOX1, HOXB7, IGFBP4, JMJD6, KDM3A, KIF20A, KLHL9, KRT13, KRT14,
KRT15, KRT5, LOC388796, LTF, MKNK2, NR2F6, PNP, PPP1R3C, PTX3, RRS1, S100A11, S100P, SCGB2A2, SESN1, SUV39H1, TFAP2C, THAP11, TLE4, TLR4, TRAPPC3, TRIM29, TUBA4A, TUBB4B, XBP1, ZEB2,
ZFP36L2
